Set: CPC006 U937 6H-teniposide-1.25
Species: Homo sapiens
Database: Enrichr library LINCS L1000 Chem Pert
Set type: genes differentially expressed after treatment with a drug or compound
Resource: https://clue.io/

Up-regulated or higher (116):
AASS ABR ACD ACLY ACTG1 ADGRE3 AKAP9 ALDH1L1 ANKRA2 ANKRD12 ANO10 APLNR APOA1 APOE AQP1 ARHGAP19 ARHGAP22 ART1 ATP6V0A1 ATP6V1E1 BTD CA3 CAPG CASKIN2 CDK18
CDK8 CEP76 CILP CLDN18 COPS7B COPS8 COPZ2 CRBN CXCR5 CYLD DLEC1 DPT EDEM1 EED ELAC2 ENDOU EPS8 ERO1A ETS1 EXOSC4 FAM149B1 FBXL12 FOLH1 FOXC2 FSD1
GMFB GUCY1B1 HACL2 HFE HOMER2 HTR5A HUS1 IDUA IFNGR1 IFT122 IGF2R IL13RA1 IL17RC ITGA4 ITPR1 JAG2 JMJD6 KCNK5 KCTD7 KDM4A KIAA0319 KIF14 KIRREL1 KRT10 KRT5
LDAH LRTM1 MAGOHB MLEC MPP3 MPZL1 MVB12B NAP1L1 NOX1 NPAS2 NR0B2 NRP2 NSDHL NUCB1 NUP188 OGFRL1 P2RY2 PCDHB17P PKP3 PMP22 POLB PPP1CA PPP2R3B RELB RFC5
SMC1A SMYD3 SYK SYNRG TAF4 TAF6 TBC1D1 TCP11L1 TNK2 TXNRD1 USP15 WFDC8 ZNF33B ZNF451 ZNF492 ZWINT

Down-regulated or lower (98):
- CD68 (CD68 molecule)
- GATA3 (GATA binding protein 3)
- ZNF787 (zinc finger protein 787)
- ZZEF1 (zinc finger ZZ-type and EF-hand domain containing 1)
- ZSCAN12 (zinc finger and SCAN domain containing 12)
- BNC1 (basonuclin zinc finger protein 1)
- GAPDH (glyceraldehyde-3-phosphate dehydrogenase)
- RPL18 (ribosomal protein L18)
- NQO2 (N-ribosyldihydronicotinamide:quinone dehydrogenase 2)
- ASMT (acetylserotonin O-methyltransferase)
- GBE1 (1,4-alpha-glucan branching enzyme 1)
- ZNF839 (zinc finger protein 839)
- MMP1 (matrix metallopeptidase 1)
- DAXX (death domain associated protein)
- ZNF783 (zinc finger protein 783)
- CAMK2B (calcium/calmodulin dependent protein kinase II beta)
- QTGAL (queuosine-tRNA galactosyltransferase)
- FAM13A (family with sequence similarity 13 member A)
- ZNF451 (zinc finger protein 451)
- ZNHIT6 (zinc finger HIT-type containing 6)
- TNFRSF4 (TNF receptor superfamily member 4)
- TSR3 (TSR3 ribosome maturation factor)
- LHX1 (LIM homeobox 1)
- COL1A1 (collagen type I alpha 1 chain)
- C9 (complement C9)
- SIKE1 (suppressor of IKBKE 1)
- CD24 (CD24 molecule)
- CNNM3 (cyclin and CBS domain divalent metal cation transport mediator 3)
- CABIN1 (calcineurin binding protein 1)
- CTNND1 (catenin delta 1)
- DRAM1 (DNA damage regulated autophagy modulator 1)
- LPGAT1 (lysophosphatidylglycerol acyltransferase 1)
- COBLL1 (cordon-bleu WH2 repeat protein like 1)
- ZNHIT2 (zinc finger HIT-type containing 2)
- GALR3 (galanin receptor 3)
- HMG20B (high mobility group 20B)
- ASAP3 (ArfGAP with SH3 domain, ankyrin repeat and PH domain 3)
- AIMP2 (aminoacyl tRNA synthetase complex interacting multifunctional protein 2)
- SPINK2 (serine peptidase inhibitor Kazal type 2)
- ERN1 (endoplasmic reticulum to nucleus signaling 1)
- AOX1 (aldehyde oxidase 1)
- COX6A2 (cytochrome c oxidase subunit 6A2)
- DHRS2 (dehydrogenase/reductase 2)
- CLTB (clathrin light chain B)
- ARL6IP4 (ARF like GTPase 6 interacting protein 4)
- FERMT2 (FERM domain containing kindlin 2)
- CALM1 (calmodulin 1)
- CEACAM3 (CEA cell adhesion molecule 3)
- ARF1 (ARF GTPase 1)
- GM2A (ganglioside GM2 activator)
- SERPINB3 (serpin family B member 3)
- PIP4K2B (phosphatidylinositol-5-phosphate 4-kinase type 2 beta)
- ATF7IP (activating transcription factor 7 interacting protein)
- SMNDC1 (survival motor neuron domain containing 1)
- EDA (ectodysplasin A)
- ACYP2 (acylphosphatase 2)
- LOC100499177
- MTERF3 (mitochondrial transcription termination factor 3)
- DBR1 (debranching RNA lariats 1)
- SLC35F2 (solute carrier family 35 member F2)
- HLA-DPA1 (major histocompatibility complex, class II, DP alpha 1)
- BOP1 (BOP1 ribosomal biogenesis factor)
- ZSCAN16 (zinc finger and SCAN domain containing 16)
- PCM1 (pericentriolar material 1)
- CALD1 (caldesmon 1)
- FBN1 (fibrillin 1)
- ATP7A (ATPase copper transporting alpha)
- NRAS (NRAS proto-oncogene, GTPase)
- SUPT20H (SPT20 homolog, SAGA complex component)
- RGS10 (regulator of G protein signaling 10)
- PLK1 (polo like kinase 1)
- KDSR (3-ketodihydrosphingosine reductase)
- SOX11 (SRY-box transcription factor 11)
- CYP1A1 (cytochrome P450 family 1 subfamily A member 1)
- ZNF862 (zinc finger protein 862)
- FAM193A (family with sequence similarity 193 member A)
- ARHGAP28 (Rho GTPase activating protein 28)
- ZYX (zyxin)
- SLC38A6 (solute carrier family 38 member 6)
- REX1BD (required for excision 1-B domain containing)
- ZPBP (zona pellucida binding protein)
- ZNHIT3 (zinc finger HIT-type containing 3)
- COL19A1 (collagen type XIX alpha 1 chain)
- BCR (BCR activator of RhoGEF and GTPase)
- ZNF79 (zinc finger protein 79)
- HADHB (hydroxyacyl-CoA dehydrogenase trifunctional multienzyme complex subunit beta)
- ANGPT2 (angiopoietin 2)
- PPARG (peroxisome proliferator activated receptor gamma)
- IFNA2 (interferon alpha 2)
- CTNNA1 (catenin alpha 1)
- MELK (maternal embryonic leucine zipper kinase)
- TFDP1 (transcription factor Dp-1)
- FN1 (fibronectin 1)
- DEPDC5 (DEP domain containing 5, GATOR1 subcomplex subunit)
- CREB1 (cAMP responsive element binding protein 1)
- HRH3 (histamine receptor H3)
- FGA (fibrinogen alpha chain)
- CREBBP (CREB binding lysine acetyltransferase)
